Gene set: CPC017 A549 24H-skf 81297 hydrobromide-10.0
Species: Homo sapiens
Database: Enrichr library LINCS L1000 Chem Pert
Set type: genes differentially expressed after treatment with a drug or compound
Resource: https://clue.io/

Up-regulated or higher (53):
- IDH2 (isocitrate dehydrogenase (NADP(+)) 2)
- COL8A2 (collagen type VIII alpha 2 chain)
- ADD3 (adducin 3)
- ATP6V0C (ATPase H+ transporting V0 subunit c)
- CYP2W1 (cytochrome P450 family 2 subfamily W member 1)
- RPAP1 (RNA polymerase II associated protein 1)
- ATG4A (autophagy related 4A cysteine peptidase)
- GRID2 (glutamate ionotropic receptor delta type subunit 2)
- CLN3 (CLN3 lysosomal/endosomal transmembrane protein, battenin)
- MAIP1 (matrix AAA peptidase interacting protein 1)
- C2CD5 (C2 calcium dependent domain containing 5)
- SNCA (synuclein alpha)
- CHD3 (chromodomain helicase DNA binding protein 3)
- GPR22 (G protein-coupled receptor 22)
- CDHR1 (cadherin related family member 1)
- ALPG (alkaline phosphatase, germ cell)
- AAK1 (AP2 associated kinase 1)
- ARPP19 (cAMP regulated phosphoprotein 19)
- WASHC3 (WASH complex subunit 3)
- ASMT (acetylserotonin O-methyltransferase)
- STX1A (syntaxin 1A)
- TRIM13 (tripartite motif containing 13)
- AP2S1 (adaptor related protein complex 2 subunit sigma 1)
- CDH3 (cadherin 3)
- DSP (desmoplakin)
- ABI2 (abl interactor 2)
- ALDOA (aldolase, fructose-bisphosphate A)
- CLEC1B (C-type lectin domain family 1 member B)
- ABCE1 (ATP binding cassette subfamily E member 1)
- NMT1 (N-myristoyltransferase 1)
- ARAP2 (ArfGAP with RhoGAP domain, ankyrin repeat and PH domain 2)
- DNAJC9 (DnaJ heat shock protein family (Hsp40) member C9)
- CCNC (cyclin C)
- ALDH9A1 (aldehyde dehydrogenase 9 family member A1)
- NCKAP1 (NCK associated protein 1)
- ARID5A (AT-rich interaction domain 5A)
- EIF4B (eukaryotic translation initiation factor 4B)
- AMZ2 (archaelysin family metallopeptidase 2)
- ATXN7L1 (ataxin 7 like 1)
- HSD17B11 (hydroxysteroid 17-beta dehydrogenase 11)
- DNTTIP2 (deoxynucleotidyltransferase terminal interacting protein 2)
- ERLIN1 (ER lipid raft associated 1)
- ALDH6A1 (aldehyde dehydrogenase 6 family member A1)
- SLC27A3 (solute carrier family 27 member 3)
- ACTL7A (actin like 7A)
- GABRP (gamma-aminobutyric acid type A receptor subunit pi)
- CCL19 (C-C motif chemokine ligand 19)
- ATXN10 (ataxin 10)
- MAPKBP1 (mitogen-activated protein kinase binding protein 1)
- CASKIN2 (CASK interacting protein 2)
- PTK2B (protein tyrosine kinase 2 beta)
- ASRGL1 (asparaginase and isoaspartyl peptidase 1)
- CLEC2B (C-type lectin domain family 2 member B)

Down-regulated or lower (31):
- ALDH7A1 (aldehyde dehydrogenase 7 family member A1)
- APIP (APAF1 interacting protein)
- ATXN2L (ataxin 2 like)
- CALY (calcyon neuron specific vesicular protein)
- CD40 (CD40 molecule)
- CD47 (CD47 molecule)
- CLN8 (CLN8 transmembrane ER and ERGIC protein)
- CORO1A (coronin 1A)
- CTTN (cortactin)
- CYP4A11 (cytochrome P450 family 4 subfamily A member 11)
- DCPS (decapping enzyme, scavenger)
- DICER1 (dicer 1, ribonuclease III)
- DLEC1 (DLEC1 cilia and flagella associated protein)
- DYRK1B (dual specificity tyrosine phosphorylation regulated kinase 1B)
- FXYD5 (FXYD domain containing ion transport regulator 5)
- GINS3 (GINS complex subunit 3)
- GNPDA1 (glucosamine-6-phosphate deaminase 1)
- GSDME (gasdermin E)
- HSPA13 (heat shock protein family A (Hsp70) member 13)
- HSPH1 (heat shock protein family H (Hsp110) member 1)
- IGHM (immunoglobulin heavy constant mu)
- ITGB3BP (integrin subunit beta 3 binding protein)
- KAT8 (lysine acetyltransferase 8)
- KCNK7 (potassium two pore domain channel subfamily K member 7)
- MELK (maternal embryonic leucine zipper kinase)
- NOSIP (nitric oxide synthase interacting protein)
- PLEKHH3 (pleckstrin homology, MyTH4 and FERM domain containing H3)
- POLE2 (DNA polymerase epsilon 2, accessory subunit)
- PPWD1 (peptidylprolyl isomerase domain and WD repeat containing 1)
- PTPN21 (protein tyrosine phosphatase non-receptor type 21)
- ZNF586 (zinc finger protein 586)
